CRCGN008_HEPG2_24H:C04
Homo sapiens, Harmonizome dataset Carcinogenome Chemical Perturbation Carcinogenicity Signatures

benzyl-alcohol 4.95 um perturbation at 24 h in HEPG2 (Carcinogenome)

Set type: small molecule perturbation
Association: gene-small molecule perturbation associations by differential expression of gene following small molecule perturbation
Measurement: gene expression by L1000 assay

Increased expression (55):
- ABCC5 (ATP binding cassette subfamily C member 5)
- PLSCR1 (phospholipid scramblase 1)
- NR1H2 (nuclear receptor subfamily 1 group H member 2)
- PPARG (peroxisome proliferator activated receptor gamma)
- C2CD2 (C2 calcium dependent domain containing 2)
- MYLK (myosin light chain kinase)
- INPP4B (inositol polyphosphate-4-phosphatase type II B)
- GSTZ1 (glutathione S-transferase zeta 1)
- TBC1D10C (TBC1 domain family member 10C)
- E2F2 (E2F transcription factor 2)
- SSBP2 (single stranded DNA binding protein 2)
- HOXA10 (homeobox A10)
- FZD7 (frizzled class receptor 7)
- VGLL4 (vestigial like family member 4)
- ARL4C (ARF like GTPase 4C)
- DHDDS (dehydrodolichyl diphosphate synthase subunit)
- SRC (SRC proto-oncogene, non-receptor tyrosine kinase)
- MAP7 (microtubule associated protein 7)
- GPATCH8 (G-patch domain containing 8)
- RXYLT1 (ribitol xylosyltransferase 1)
- ANO1 (anoctamin 1)
- ZNF589 (zinc finger protein 589)
- IKBKE (inhibitor of nuclear factor kappa B kinase subunit epsilon)
- S1PR2 (sphingosine-1-phosphate receptor 2)
- PAF1 (PAF1 component of Paf1/RNA polymerase II complex)
- RAB21 (RAB21, member RAS oncogene family)
- FUCA1 (alpha-L-fucosidase 1)
- CYCS (cytochrome c, somatic)
- PLEKHA5 (pleckstrin homology domain containing A5)
- SLC46A3 (solute carrier family 46 member 3)
- BARX2 (BARX homeobox 2)
- EPHA3 (EPH receptor A3)
- TACC1 (transforming acidic coiled-coil containing protein 1)
- ENTPD3 (ectonucleoside triphosphate diphosphohydrolase 3)
- ZHX2 (zinc fingers and homeoboxes 2)
- DNAJC15 (DnaJ heat shock protein family (Hsp40) member C15)
- DVL3 (dishevelled segment polarity protein 3)
- YAP1 (Yes1 associated transcriptional regulator)
- BIRC7 (baculoviral IAP repeat containing 7)
- FSD1 (fibronectin type III and SPRY domain containing 1)
- ANKRD27 (ankyrin repeat domain 27)
- CD59 (CD59 molecule (CD59 blood group))
- SFTPB (surfactant protein B)
- TAC4 (tachykinin precursor 4)
- RPP30 (ribonuclease P/MRP subunit p30)
- MDFIC (MyoD family inhibitor domain containing)
- CBX7 (chromobox 7)
- IRS1 (insulin receptor substrate 1)
- XYLT2 (xylosyltransferase 2)
- CLASRP (CLK4 associating serine/arginine rich protein)
- PPP1R3C (protein phosphatase 1 regulatory subunit 3C)
- DCXR (dicarbonyl and L-xylulose reductase)
- PTGFR (prostaglandin F receptor)
- MYLIP (myosin regulatory light chain interacting protein)
- TNFRSF14 (TNF receptor superfamily member 14)

Decreased expression (45):
- PCNA (proliferating cell nuclear antigen)
- IARS2 (isoleucyl-tRNA synthetase 2, mitochondrial)
- LDHD (lactate dehydrogenase D)
- DHRS7 (dehydrogenase/reductase 7)
- PSRC1 (proline and serine rich coiled-coil 1)
- GLRX (glutaredoxin)
- ITFG1 (integrin alpha FG-GAP repeat containing 1)
- TIMM9 (translocase of inner mitochondrial membrane 9)
- LAP3 (leucine aminopeptidase 3)
- FGFR4 (fibroblast growth factor receptor 4)
- VDAC1 (voltage dependent anion channel 1)
- NVL (nuclear VCP like)
- PECR (peroxisomal trans-2-enoyl-CoA reductase)
- RRP12 (ribosomal RNA processing 12 homolog)
- FASTKD5 (FASTK mitochondrial RNA regulator 5)
- GNAS (GNAS complex locus)
- CASP7 (caspase 7)
- TWF2 (twinfilin actin binding protein 2)
- RGS2 (regulator of G protein signaling 2)
- TXNDC9 (thioredoxin domain containing 9)
- CHIC2 (cysteine rich hydrophobic domain 2)
- DEGS1 (delta 4-desaturase, sphingolipid 1)
- ARID5B (AT-rich interaction domain 5B)
- ACAA1 (acetyl-CoA acyltransferase 1)
- SLBP (stem-loop histone mRNA binding protein)
- CAMK2N1 (calcium/calmodulin dependent protein kinase II inhibitor 1)
- NRIP1 (nuclear receptor interacting protein 1)
- NCAM2 (neural cell adhesion molecule 2)
- ZSCAN16 (zinc finger and SCAN domain containing 16)
- PMM2 (phosphomannomutase 2)
- ZW10 (zw10 kinetochore protein)
- RHBDF2 (rhomboid 5 homolog 2)
- AACS (acetoacetyl-CoA synthetase)
- NKRF (NFKB repressing factor)
- TSKU (tsukushi, small leucine rich proteoglycan)
- RNF34 (ring finger protein 34)
- ETS1 (ETS proto-oncogene 1, transcription factor)
- BMPR2 (bone morphogenetic protein receptor type 2)
- FBXO28 (F-box protein 28)
- LMO2 (LIM domain only 2)
- NPTX1 (neuronal pentraxin 1)
- WASF1 (WASP family member 1)
- RPS27L (ribosomal protein S27 like)
- SMG8 (SMG8 nonsense mediated mRNA decay factor)
- PIEZO1 (piezo type mechanosensitive ion channel component 1 (Er blood group))
